Set: GDAP1
Species: Homo sapiens
Database: Harmonizome dataset CM4AI KOLF21J CRISPRi Gene Perturbation Atlas
Description: ganglioside induced differentiation associated protein 1. This gene encodes a member of the ganglioside-induced differentiation-associated protein family, which may play a role in a signal transduction pathway during neuronal development. Mutations in this gene have been associated with various forms of Charcot-Marie-Tooth Disease and neuropathy. Two transcript variants encoding different isoforms and a noncoding variant have been identified for this gene. [provided by RefSeq, Feb 2012] (NCBI Entrez Gene Database, 54332)
Set type: gene perturbation
Association: gene-gene perturbation associations by differential expression of gene A following perturbation of gene B
Measurement: gene expression by RNA-seq

Increased expression (236):
ANXA8, PTPRQ, ZNF503, EGR2, CLIC5, HCRTR2, DLK1, ABHD15, PTGDS, PLB1, GOLGA6C, KLLN, NWD2, CNGB1, GARIN1A, SIX1, EOMES, PABPC4L, LBHD1, GFY, PON1, TMEM151A, HES3, CASP4, NDRG1,
HLF, NDST4, MAGEA4, SIX3, NANOS2, OR5B12, USP26, SLC6A4, TMEM176A, OR10A2, MBD3L1, MYO1A, CIMIP2B, SOST, MRC1, ZAP70, LUZP4, THEMIS, HIC1, HES2, MPL, TAS2R13, OLIG3, SSTR5, WNT8A,
MFAP5, GIMAP4, REN, TCAF2, SETSIP, MMP20, OR6J1, P2RY6, EXOC1L, VN1R2, DUSP9, FMO2, FCMR, TBX10, FAM228A, OSTN, SLC22A8, SDR16C5, PNLIPRP3, GPR35, NOTCH2NLB, H4C15, IQCN, CLEC20A, HJV,
CCDC9B, IRAG2, NFIC, PROP1, PCDHGC4, BEST3, LGSN, TRIM60, TEX101, TLE6, WDR38, CDX2, CD300LG, RLBP1, ERAS, ZNF98, EDAR, DAO, GDF9, C7, PGLYRP2, NR0B1, S100G, EXOC3L1, TLR5,
CXCL16, SCN10A, ARHGDIB, CEACAM16, RGS8, KLHL41, NPBWR2, F2RL3, FAM177B, CDH10, APOC2, APOC4, TBXA2R, ADGRA1, DQX1, WNT7A, MBOAT4, APOB, PALMD, LRRC46, ZSCAN4, SLC13A1, OR56A4, EDN3, CCL15,
TEKT5, HOPX, DLX3, OTOP3, HIGD2B, PGR, SLC38A3, NYX, LAMB3, WNT6, TRIML1, SMIM17, SULT1E1, P2RX2, PLA1A, KLK11, CATIP, PRPH, SAMD5, UTS2R, KCNV1, ITGB2, OR52N4, ZBED6, VPREB3,
EPO, IRX1, GCM2, PATE1, LRRC74A, APOL3, NLRP3, TNMD, ABCD2, BANF2, SPNS3, TTC36, TBC1D26, AGR2, PRSS55, IL12A, NPAS4, MEIG1, SLA2, ELL3, ITPKB, CSGALNACT2, PIH1D1, CEP295, ACTR3,
LRRC37A3, NEMP1, CHERP, NECTIN1, ADM5, TMEM278, ST8SIA4, ACYP1, PHTF1, ATP6V1E1, ZNF146, SLX4IP, IGSF8, IFT46, FGF8, CX3CL1, TMEM215, HAL, GPR83, PLCD4, B3GLCT, MRPS34, TBC1D1, TAL2, PPARG,
ELMO2, AMOTL2, LMO1, MUCL3, DDHD1, TBC1D10A, SLC25A3, ELAPOR1, HMGA1, ACADVL, CABIN1, UPP1, CANX, DMGDH, TSHZ3, CHID1, SCN9A, ZNF860, SRA1, ZYG11B, VCF2, CDC42EP2, HOMER2, TSC2, SMIM1,
RBM15B, MAP2K4, ZSWIM7, PRMT3, FEZF1, FAM47E, TERF2, PARD6A, KCNE5, PDZD11, RUNX1

Decreased expression (131):
SLITRK3, ZFP28, SPMIP2, SCUBE2, MYL11, PCDHB10, IRF8, NANOS3, MYH15, CRB1, PTPN7, EFCAB9, APOA1, SPOCK2, NELL1, TEX38, NOTO, TMEM45B, IL10RA, FER1L6, TRPM2, LCP1, FAM181B, APOBEC3G, IP6K3,
CTRB1, VEGFD, TTC24, GSDMA, CPHXL2, SLC16A7, CD27, PHOX2A, LOC112694756, LRRK2, SEC14L4, LMO2, ADAM7, H4C4, IPCEF1, RBP2, PELI3, SLC16A8, GABBR2, ZNF611, PEX11G, GSTA4, RBM8A, TNS1, IFI6,
IL17C, S100A2, CCDC24, CCNYL1, ERV3-1-ZNF117, DEDD, IL20RA, MGAT2, ID3, CD163L1, GJA1, LIG1, ALCAM, PRICKLE2, TSGA10IP, SLC12A6, PAF1, ZBTB6, GEN1, H2BC9, ARL3, GDAP1, DNAH11, PGBD4, GGACT,
PAQR6, PCDHGC3, UBQLN2, AMFR, ARHGAP30, ZZZ3, CRYM, IRAK1BP1, ATP6V0A1, MTO1, ACTC1, PATL2, RCC1, POLD2, NIPSNAP3B, FBXO3, SLC44A1, GOLGA6L9, TTN, TUSC3, PARM1, TTC19, MAPK13, TMEM242, ULK4,
LRRC4, ZNF19, SLC18B1, ANGPTL4, SLFN12, ECPAS, INTS1, JOSD1, NADK2, SCHIP1, OLFML2B, LMAN2, PLSCR3, ZNG1B, PTPRN, C19orf25, H4C3, NOP10, ZFP30, GAB2, SLC39A10, HIPK1, RAB14, PDGFRL, TLE2,
COX17, TBX19, C1orf21, PLEKHB1, CIAO2B, SCP2
